CPC007 HT29 24H-BRD-K23673040-10.0
Homo sapiens, Enrichr library LINCS L1000 Chem Pert

Set type: genes differentially expressed after treatment with a drug or compound
Resource: https://clue.io/

Up-regulated or higher (75):
AASS, ACTG1, ADCK2, ADCY2, ADH5, ANKRA2, ANP32A, AP2S1, APEH, APMAP, APOE, AQP1, ARHGEF3, ASRGL1, ATXN3, AURKA, B3GALT1, B9D2, BAHCC1, BRS3, C6orf47, CANT1, CAPRIN1, CCDC91, CCL25,
CCR9, CD86, CDHR1, CEBPD, CENPI, CENPM, CFH, CGGBP1, CLDN7, CLN3, CNMD, CNOT8, COCH, CPNE3, CREB1, CYSLTR2, DBH, DDX19A, DDX49, DEPDC1, DKK3, DNAJC9, DTNB, EPHA3, ERAP1,
ERGIC3, ERLIN1, FZD1, GAPDH, GDI2, GPC4, GYS1, HDC, HDGFL3, HLF, INTS3, KIF5C, NOSIP, PAPPA2, PATJ, PMM2, POU3F2, PTK2B, RAC2, SH3BP5, SMG7-AS1, SPATA6, TCERG1, TMEM267, VCL

Down-regulated or lower (47):
CDK10 RPN1 ADRB2 AP3B1 ISL1 POLG2 LAMB4 FTSJ1 CYP1A1 COPA ADCY9 MYDGF SMYD3 CALU CALD1 DDB2 SLC26A1 ATP8B2 ADK L1CAM AQP4 TMT1A MAP4K5 PLCB3 ECEL1
C2CD2 WIPI1 GINS2 ATF7IP PHKG2 CAMK2B TRAM2 CFLAR CASP2 EDA GTF2E2 HNF4A NUP133 CRYZ CTTN PNOC OPRM1 H1-10 CYP2A7 ABCC6 CCNH RETREG2
